Organism: Mus musculus (genes given as human orthologs)
Source: Harmonizome dataset RummaGEO Drug Perturbation Signatures
Set type: drug perturbation
Association: gene-drug perturbation associations by differential expression of gene following drug perturbation
Measurement: gene expression by RNA-seq

Increased expression (1455):
FAM43A, RNF228, TCF21, GALNT7, TTYH3, ADCYAP1R1, RALYL, PPP1R14D, TRPC1, SCRT1, LAMA5, LOC728743, SMPD3, STK25, MAP6, BEX2, TRAF7, FBLN2, FBXO28, CATSPERH, CSF2, GRIA4, CNIH2, CDH8, MFSD6L,
CEP126, RYR2, GABRG1, LRRC36, RALGDS, CST6, NKX3-2, JPT1, MAPK10, HPGDS, SCGN, PTPRZ1, RBP2, MXRA8, DLX1, GRK2, TRPM6, CBLN4, LRRC10B, KLF2, NIPAL4, ELOVL4, KCNA4, FILIP1L, KCNB2,
FBXO41, ITLN1, FKBP1B, CCHCR1, GPSM1, CBLN2, AMPH, CEACAM16, SERPINB5, PRDM14, TNFSF13B, FOXD2, CAMK2N2, ALPI, ARHGEF18, SEMA3B, NOS1, TSPAN17, BEAN1, LRFN5, KRT222, LARP6, DRC4, RNF182, ACTB,
VPS4A, SETD7, PYGO2, NTNG1, GRK3, CERS4, UNC5C, KIAA0513, SBNO2, INPP5J, GLIPR2, MATK, HTR2A, LIME1, CAPN9, TTC9B, GRP, PLEKHG2, SORCS2, POLD3, RPRM, BDKRB1, FBLIM1, KCNS2, ANO1,
ADAM15, SNAP25, SPRY1, INSL6, NEGR1, ABCA7, DSCAML1, GIPC2, KCTD8, GRPR, MAP3K12, NAV1, WDSUB1, BCL9, MYO5A, CCDC134, DGKA, NECAP2, DPEP1, ADAP1, OVOL2, NLGN2, HMCN2, SPTBN1, ESRRA,
DDR1, FCRLB, SH2D7, MYT1L, TFCP2L1, MACROH2A2, TEN1, KCNJ12, TNK1, ZNF532, STX3, SLC18A2, XKR4, NHS, ADGRB1, PLXNA3, NECAB2, H3C13, MAPK3, TSHZ3, RAB15, TUBAL3, GNL1, CELSR3, RGL2,
PDE1C, IL10RB, HACE1, ASIC4, COL6A1, ST3GAL6, PAK3, GDPD2, BRINP3, DSCAM, LRCH1, DPEP2, NIPSNAP2, ZSWIM6, RGS17, SYNGR1, KCNJ11, CCSER1, CHRNA3, ARHGDIG, LRRC3B, PKN1, INSYN2B, SPRY2, INSM1,
WLS, FRMD3, EIF5A2, GPR22, GALR1, CLIP3, FZD3, FHL1, FUT8, GULP1, SSC5D, SYBU, SNPH, SYNPR, THSD4, ITGA6, VIM, CNTN1, SYN2, TMEFF1, ERMN, MYO16, BDKRB2, FOSL2, PGBDF,
CATSPER4, RIMKLA, SEMA3F, TCEAL5, HAND2, NEMP2, SYCE1L, CMTM5, SLC5A5, CD200, EPDR1, CD63, LMTK3, CCDC177, EPS8L3, KNDC1, C1orf159, SORL1, TMEM181, APBA2, DKK3, TP53I11, SCEL, ACAP3, SLC22A17,
NRSN2, PRKCQ, OPRK1, HLA-DMA, FAM237B, EBF4, ZNF641, PPP2R2C, RASL12, KITLG, NCK2, CHRNB1, ASTN1, UNC5B, PRUNE2, PDE7A, MAPK8IP1, PHC1, RASGRF2, CEBPD, ATP11A, ARMCX1, ARHGEF28, HOXB3, ZDHHC1,
BMAL2, EPHA5, TIPARP, CBARP, TRIB2, MAPK8IP2, EPSTI1, AHI1, KIT, STK32C, CACNA2D1, SYT16, ATCAY, ABCC5, ELAVL4, SCRG1, INO80E, WTIP, SCG5, AMER3, TCAF1, FOXD3, CDKN1C, SHC2, LONRF2,
JUND, PLA2G2C, IL17D, GGPS1, KSR1, GPRASP2, IMPACT, KCNMB4, CDR2L, COL5A2, ARL2BP, OSCP1, MBP, ABI1, PGAP4, FXYD5, EFNB1, ARHGEF16, SNCB, TMEM240, SPECC1L, SLC8A2, ZNF202, SERTAD4, CLEC2L,
L3MBTL4, LRRC4B, KCNC2, PNMA8B, TRA2A, SMIM17, DTX3, TUBA1A, NELL1, NEFM, AGPAT1, DIP2A, A4GALT, MARCHF9, TSPAN15, MPP2, C1QTNF3, ALDOA, FBLN7, B4GALT6, TP53BP1, GAB2, KCNK9, ARRB1, CPA3,
OAZ2, SLC7A9, NTRK3, ZNF821, MAP1A, ADAMDEC1, MEP1A, ABCC9, CHST11, PRKD2, CDK16, RERE, TMEM158, DNM1, LOC728392, CDKN2D, GLP2R, TPD52, LRRC1, RNF227, PLCH2, BICD1, RILPL1, ST18, ELMOD1,
TAC1, TRIM29, RIN2, NPAS4, CHRNA6, ADAM8, LPCAT4, PSD2, SCML4, GYS1, GPR179, HOXA5, TMSB4X, CAMTA1, CAMK2A, FHOD3, MAP1S, FRMPD1, AOPEP, CNPY1, ROBO2, DUSP18, DDX25, PPP1R9B, NDRG1,
DIRAS1, GABBR1, SNAP91, ENO2, DLG5, AZIN2, RAP1GAP2, EPN2, RXFP3, SLC9A2, CYTH3, MST1R, ADRA2C, PANX1, MMP2, CPNE4, EPHA10, VSTM2A, NCDN, CLNK, ARL2, TPCN2, MICALL2, FLRT3, GNG4,
PGR, CDHR2, ZNF804A, JAG2, SORCS1, IFIT2, TWIST2, RASGEF1A, UNC13D, DYNC1I1, MYL12B, DRC2, CLIP2, MAPKAPK3, FBXL19, FKBP10, FRMPD4, TCERG1L, GIPR, SOX10, PIANP, SAMD14, CROCC2, CHST5, GRIK3,
GAS2L2, CLVS2, EPHA8, PCSK1, GPR62, RPRML, DLX2, CDH12, FBLL1, SCIN, IFT43, CRACD, CCDC9B, IGF2BP2, ARHGAP22, NRSN1, ADGRB2, PLGRKT, GNAO1, PTGDR, ZDHHC23, SEMA3C, IFRD1, TNIP2, PITX1,
B4GALT3, THY1, LRP8, CLRN3, TLX2, NAPB, PAK1IP1, PFN2, SCN5A, TMOD1, IL4, LRRN2, ODAD1, OXTR, LGI4, TAP2, SGCB, PLCB4, GAL3ST4, AKTIP, SNAI3, EFR3B, PGS1, CADPS, RNF220,
PPY, SGIP1, TMEM238L, SYT6, TNNT3, SLC45A1, SSTR1, HAND1, RUFY2, SH2D3C, NMUR2, ACTL6B, RIT2, GDAP1, CCDC68, DUSP26, TM4SF20, ADORA2B, MLLT11, ADAMTS20, OSBPL10, GDF5, HID1, USP13, IKBIP,
MEGF8, CAPN1, ANO8, NOX1, ADGRD1, SH3RF1, UBE2QL1, CALB2, RHBDL3, MYBL2, FAM169A, GNAL, TTYH1, GDAP1L1, PPP1R26, CWH43, CDH23, MRTFA, STX6, SPINDOC, ANO2, SEPTIN8, LZTS2, SLC37A1, ZNF205,
KIF5A, VIP, ASPHD2, ANTXR1, CACNG7, RIPOR1, CLXN, GINS2, CAMK1G, IER3, CCDC8, NIN, PDYN, IGSF8, PDGFA, NHERF4, HCN4, ELFN2, SLITRK1, UPK1A, GPR160, ATP2B1, ATOH1, NPTXR, TPO,
MCRS1, SYT4, STMN4, FGF13, SH3GL3, HTR2B, SLC10A4, SLC24A2, NTAQ1, GNB5, USP51, HLX, AKAP7, ESYT2, KANK4, PLEKHA5, BMP4, DCLK1, PDE1B, HAP1, ANO7, STRIP2, APBA1, TTC22, NCAM1,
TANC1, MGAT3, MKRN1, ISLR2, RIMS2, TMEM145, LGALS4, PFKP, PTGES3L, L1CAM, IRS4, CYSRT1, CTNND2, DENND2D, CSMD1, LRFN2, HCN2, SESTD1, ASXL3, GSG1L2, ANK2, FAM162B, POFUT2, SPHKAP, SLC25A35,
MAB21L1, KRTAP3-1, MTMR11, PHLDB1, CHRM2, RAB33A, GNB1, SMPX, KLF5, PSD4, ITPK1, IFNGR1, FER1L6, AJM1, MIER2, PTPRN, MRPS25, PBXIP1, NGB, IGSF3, MUC13, SLC2A13, CDX1, MADCAM1, TMC4,
CDH19, ATP8A2, CLEC12B, ITGA5, SCAMP2, KTN1, IRF1, ANKS6, PTCHD1, CACNA1H, ATP6V1G2, FXYD7, HEY2, CNTN5, UCP2, DGKH, INA, BCL2L14, BRSK2, DLK1, NEXMIF, PHF1, LRP1B, SIPA1L2, MVB12B,
SPIRE1, TEAD1, PAX8, ENAH, TSC22D4, ZDHHC13, PCDHGC4, EVPL, TMEM117, FANK1, KCNG4, VSTM2B, GUCA2B, CDHR1, MFAP2, DBNDD2, WDR47, DPP6, MYH7B, SVOP, SYTL2, CERS5, CLDN11, ATMIN, FAM3B,
DPYSL5, ZNF436, DCTN1, GADD45A, SYT7, FGF14, SLC12A2, CRTAM, CBLN1, ANO5, SACK1E, MAGI2, ARSJ, SEMA4F, GABRG3, FGF12, TSPAN6, CPLX2, ICOSLG, RASD2, SLC38A1, NUMBL, TOM1L2, PFKFB4, CDK5R2,
MAPK4, VSTM2L, MLXIP, HOXD3, SOX2, SCG3, NRG2, DISP2, TMIGD1, BTNL2, AUTS2, ACTN1, UNC13A, RGMB, RAB39B, BEGAIN, EFCAB3, CCDC170, CACNA1C, PABPC1L2B, CLDN15, SPINT1, TMEM121, CORO2A, PTPRN2,
PCBP3, ELAVL2, DPYSL2, RAB37, RTN1, INAFM2, BBS12, SMIM24, MYO7B, PAK5, ZSCAN18, TXNIP, ISLR, IL19, EPB41L1, CLVS1, HMGCLL1, SLC6A14, SCG2, GRAMD1B, RAB19, DBH, TCEAL3, MAPK8IP3, ASB11,
PPP1R12C, MLLT6, JAZF1, SOX21, SLC29A4, GABRG2, TMPRSS4, SLC7A14, ATP2B3, GRIA2, HOXA11, ZNF239, PLAGL1, PLEKHN1, ZNF703, SYT13, ZFYVE16, SPMIP6, BARD1, KCNH1, RABL6, ADAM11, CNST, OMG, SRARP,
TMEM179, KIF1A, OGDHL, COL11A1, PLSCR3, MGAT5B, AJAP1, IQCJ, CDHR5, NRG3, SLC16A5, TRAF3IP2, VAMP2, CRISPLD2, TMEM132C, TAFA1, MORN4, CDS1, LYSMD2, SERTM1, FBXO5, SLC7A3, STX1A, ACTN3, PDZD4,
SGPP2, TIMP2, ITGA7, DLGAP3, EEF2K, VIL1, ARL14, BEND5, MDP1, PNMA2, PRKAR1B, PTPRR, NKX2-2, PRRT2, PPIP5K1, IQSEC3, ENO3, CPT1C, PDE5A, KCNG1, BTBD3, OLFM1, DGKB, ZNF219, PPP1R15A,
LRRC75A, NDST4, CEACAM18, PHC2, ZNF462, NRXN3, FCHSD1, STMN2, CACNB3, KHSRP, ENTPD2, VCAN, RHOV, PCDH9, ZFAND5, PNMA8C, PLA2G3, AP1S2, ZNF536, HOXA10, CMTM3, COX17, BRINP2, OXCT2, GRM7,
HPCAL4, RAB44, TMEM130, LIPH, SCN9A, PNMA3, RHPN1, CLSTN1, UACA, RCAN3, SEZ6L, SOBP, CRTAC1, BRINP1, CTHRC1, PARD6G, KCNQ3, OVOL1, NRTN, TDRD12, PCDHB14, EDN2, CBFA2T3, REEP2, RNASEL,
S100A6, NDRG4, LGALS3, CALML4, RELB, MAOA, DOC2B, OLFML3, SYNGR3, CACNA2D2, NTRK2, SV2C, RBM11, EYA1, C19orf33, COLQ, MARK2, EPB41L4A, HS3ST5, DSC3, SULT4A1, CHRNB4, CYB561D1, DNM3, SGCA,
FBXL16, MEGF10, ABCC1, VDR, BCAN, CRYBG2, CLASP2, TMEM132B, HMX2, DDA1, DMKN, HMX3, NALF1, MAP2, ABL1, MYZAP, PSMB8, PHGR1, IGFBP5, CIBAR2, ATP5IF1, SLC9A1, SPIRE2, GPR156, GLS,
NTSR1, CEND1, NLGN3, TEAD3, BFSP1, PIK3R3, TPH1, TAGLN3, ZNF354C, NAP1L2, RBPJL, IHH, TMOD2, SPACA4, SCMH1, CORO1B, SLC51B, MICAL1, ST14, PLCB3, IGSF9, BCAS1, DLG4, PPP1R36, PLSCR4,
AVIL, CCDC112, LPAR1, LENG9, STK39, BNC2, ALKAL2, HOXA3, ARMC5, EIF4E3, IKZF2, TNC, TMPRSS5, APCDD1, RFTN1, DAGLA, PDGFRB, RASSF1, CACNA2D4, PAK1, CTNNAL1, SLC17A6, PPP2R5B, ARFIP2, DZIP1L,
INPPL1, FRY, NMNAT2, EDIL3, PCDH10, IL17RD, CADM3, CDK5R1, TLE3, CCKBR, GJB3, ZNF827, KLHL1, PHYHIPL, C5orf52, TES, CYBA, BMP3, UNC80, SYT11, MAP7D2, MANEAL, DOK3, PKMYT1, TNIK,
LRRTM1, GASK1B, LTBP1, TAP1, MUSK, IL36B, GPR173, XKR6, HTR3A, STMN1, NXPH4, ADGRB3, MTCL1, ZDHHC15, MTCL3, JAKMIP3, FGFR1, PRPH, DLGAP4, SNRNP70, EMILIN3, NXPH3, NSG2, TNFRSF4, CHST1,
ADRA2A, PKN3, TDRD6, KCNU1, TMEM63C, CCDC184, TECPR1, DCST1, GNB3, ORAI2, CLGN, SPOCK1, PODXL2, GPR3, NSG1, ADAM22, OTUD7B, GLTP, UBXN10, HDGFL3, USP11, IGF1R, GJD2, ITPRID2, SEMA3E,
AHNAK, ACKR4, PRKCA, FAM163A, MYO1A, PCSK2, BAIAP3, OXCT1, MYEF2, RNF145, NKAIN1, TMEM59L, CERS1, CAMK2D, FBXW10, SVEP1, UPP1, SLC39A5, TMEM35A, TNFRSF9, MYO15B, KLC1, IL17RC, PRR36, CERK,
GLI2, IMPA2, ELAVL3, KCNJ8, ARL8A, SHC4, LDAF1, CASP2, PSMB10, GCG, NDN, GPC3, AGTRAP, OPRL1, SLITRK3, AMPD3, SYN1, KCTD10, CDC14A, PRMT2, SEZ6L2, GSG1L, SLC6A17, SPRED3, ITPR3,
CHN1, TMEM54, THBS3, MS4A8, CCDC85A, RNF112, ZNRF1, MGP, GPRIN1, ATP2A3, SLC2A3, PCDHA10, DCP1A, CDC25A, SLC39A13, GUCY2C, SLC4A3, SCNN1B, GNAI2, NMU, SH3BP4, PTGIR, APP, EPHB3, ELMO1,
ADD2, C3orf80, FAM131B, KCNQ2, OSBPL5, VSNL1, PDGFRA, PTPRS, CELF4, P2RY6, C8orf90, ANKRD9, TUBB4A, SEZ6, MCF2L, BEX3, PLP1, MVP, ELAPOR2, ZCCHC12, PACS1, KCNC1, TEX15, GPR20, CASZ1,
PLPPR3, NKPD1, CRIP1, FBXO32, NELL2, SYNDIG1L, TMEM74, ARHGEF2, LMTK1, TMEM196, DNAJC6, RAB6B, SLC6A19, ZC2HC1A, GRB10, ACHE, WARS1, GAP43, PENK, PPP2R2B, CADM4, TRIM16, SMIM22, SCN2A, SLC5A7,
S100A13, TRIM40, CHL1, EHBP1L1, SKA1, SYT2, ENTPD3, AP1M2, IL20RA, FEZ1, TCF7L2, PIP5K1B, MAPT, GPRC5B, COL4A2, IDS, LRRC19, OTP, LINC02560, CARMIL2, GZMK, REEP1, HTR4, MRLN, SPMIP11,
RHOJ, GALNT9, FGFBP1, ANO9, ANKRD12, TIGIT, B3GAT1, P3H3, MYH6, CA12, SLC18A3, FBXO16, CNTFR, DAB2IP, RTN4R, CYGB, ARFGEF3, TSPAN13, GOLGA7B, CHRM4, CSRNP3, RTL3, HK1, BCL2L11, ABCC8,
CDH20, UNC45A, ZNF346, STMN3, RADX, C12orf75, ALK, ILDR1, PARP8, KCNJ3, VIPR2, SLC25A36, RAB9B, ADD1, BCL11B, PHOX2A, CA1, PDGFB, PKM, SAV1, GALNT5, MORC3, JPH4, AFAP1, TMEM200C,
SLC35D3, JAML, RBFOX3, PKD1, LAD1, GPR35, MAPK7, ERCC1, ABCA12, ST6GALNAC5, GGT7, PIRT, GALNT16, PAQR4, VAT1L, CUEDC1, NPDC1, ABLIM2, RAB3C, GPA33, TRIO, ADGRA1, SV2A, COPRS, GDI1,
FAM221A, CD9, NPTX2, MYO9A, NALCN, TIA1, ACE, KATNB1, TPSG1, PCSK1N, BOC, TMEM198, CHD5, KCNH6, RBFOX1, ARTN, JPH3, NBL1, PPFIA3, SP2, ASCL1, SPATA6, FFAR2, RAPSN, CACNG5,
KCNE3, DONSON, FGL2, OSMR, FSTL5, RADIL, ISL2, ALDH1A3, CDKN2B, RFLNB, IST1, GNAZ, SLC5A1, FAM78B, TTLL3, BSN, VWA5B1, PLPP7, GRIN1, CPLX1, EVI5L, EEF1A2, CNTNAP2, PIP5K1C, ATP1B2,
HSPB1, SPDEF, ENTR1, PKP3, SPINT2, GPRASP1, PPFIA4, KLRB1, CDKN1B, CARD19, ABLIM1, ITGA3, CRMP1, LMX1A, SEPTIN5, ERICH3, LAMB1, H1-10, ETV1, HNRNPH1, ARLN, ST6GAL2, FAR1, TLCD3B, SSBP4,
SLC35E4, MYBPC2, CCDC92, SCN11A, PLCE1, APLP1, PYY, GAREM2, RARG, SLIT3, TMC1, CTBP1, PAPSS1, GSDMD, EPHX4, GUCA2A, FOXF1, SFXN3, BASP1, COL16A1, MDFI, SEMA4B, PRR15L, CACNA1B, DDAH2,
HRC, TNNI1, GGTA1, TUBB3, PRDM4, ING1, INSYN1, ZDHHC20, NRARP, IGF2BP1, DCTN6, CTDSP2, ABCG4, NEURL1, GPR162, SHISA7, CACNB1, TRIM31, DNER, PNMA8A, TSPAN3, AKNAD1, ANKS1B, CELF3, LRGUK,
ANLN, C1orf198, SMARCA1, ABR, IRF8, SV2B, RESP18, DOCK3, MSI1, EFNB2, LSAMP, ADAMTSL4, PHOX2B, SLC13A1, LTBP3, COL9A2, ERLN, IGSF21, CHGB, HS3ST2, SAMD1, STXBP1, CDX2, RSPO2, NFKB2,
SYP, CTNNA2, EID2, MS4A14, APOBEC3H, FAIM2, ERICH4, CYBC1, TENM4, SHISA2, GLOD5, ARHGAP33, BRD9, NOG, USP35, GGT5, ACVRL1, DLEU7, BRSK1, MISP3, CELF6, GNG3, SPOCK2, NCS1, ENKD1,
LINGO2, NEDD9, NEUROD1, NPY2R, PRSS57

Decreased expression (30):
- HDLBP (high density lipoprotein binding protein)
- CROT (carnitine O-octanoyltransferase)
- KLKB1 (kallikrein B1)
- PDILT (protein disulfide isomerase like, testis expressed)
- AMACR (alpha-methylacyl-CoA racemase)
- BMP10 (bone morphogenetic protein 10)
- PNKD (PNKD metallo-beta-lactamase domain containing)
- SAA4 (serum amyloid A4, constitutive)
- NQO2 (N-ribosyldihydronicotinamide:quinone dehydrogenase 2)
- NADK2 (NAD kinase 2, mitochondrial)
- AIFM1 (apoptosis inducing factor mitochondria associated 1)
- LMAN1 (lectin, mannose binding 1)
- PKHD1 (PKHD1 ciliary IPT domain containing fibrocystin/polyductin)
- DECR2 (2,4-dienoyl-CoA reductase 2)
- LACTB2 (lactamase beta 2)
- CAMK1D (calcium/calmodulin dependent protein kinase ID)
- GLDC (glycine decarboxylase)
- SERPINA7 (serpin family A member 7)
- SEC63 (SEC63 protein translocation regulator)
- TMEM86B (transmembrane protein 86B)
- SCP2 (sterol carrier protein 2)
- FTCD (formimidoyltransferase cyclodeaminase)
- ABCB11 (ATP binding cassette subfamily B member 11)
- ELOVL2 (ELOVL fatty acid elongase 2)
- MYO1B (myosin IB)
- SLC27A2 (solute carrier family 27 member 2)
- BET1 (Bet1 golgi vesicular membrane trafficking protein)
- FAM149A (family with sequence similarity 149 member A)
- GPX6 (glutathione peroxidase 6)
- STEAP3 (STEAP3 metalloreductase)

Set: GSE181959_3_v_2_dextran_mouse
liver strain c57bl/6 control age post natal day 42 vs colon strain c57bl/6 dss age post natal day 42 (RummaGEO, )
Study: GSE181959
Link: https://rummageo.com/term-search?q=GSE181959
